# CRCGN015_MCF10A.WT.HP_24H:P16

Organism: Homo sapiens
Source: Harmonizome dataset Carcinogenome Chemical Perturbation Carcinogenicity Signatures
Set type: small molecule perturbation
Association: gene-small molecule perturbation associations by differential expression of gene following small molecule perturbation
Measurement: gene expression by L1000 assay

amsonic acid 100.55 um perturbation at 24 h in MCF10A.WT.HP (Carcinogenome)

Increased expression (100):
DNAJB2, TIMM22, NR3C1, SPAG4, CCDC92, E2F2, MAMLD1, ECD, EVL, INSL4, RPL39L, ACAA1, FBXO17, ICOS, RDH5, LEP, LGR4, CRYAB, AGR2, TIMP4, TDG, NPIPB6, KCNJ16, PDK4, MAP4K1,
WDR11, SEMA6D, LAIR2, ANKRD10, TCTN1, TMEM101, GRIA3, SIRPG, CIDEC, DHDDS, MSH5, SUOX, CTLA4, HAVCR1, SSX5, LGSN, PXDNL, USH1C, TK2, EIF2B1, ABCC8, RASA4B, RASSF9, COMP, MTA2,
IL12RB2, RAG1, HACD2, SEC61B, RFPL2, MMP24-AS1-EDEM2, PDE11A, CLCNKA, NR4A2, FBXL2, TRPM3, MAP1LC3C, NOVA1, GALNS, CDH10, SLC13A3, IFNG, BBS1, POMT1, CNPPD1, IL21, BARX2, MDFIC, LYRM9, GSTT4,
AURKC, TCTN3, CWC25, GABARAPL1, LAG3, PPP4R3B, POU4F2, SS18L2, PTBP2, KCNJ6, TMEM255A, LMO1, DLK2, KRT3, CENPC, CDH18, SLC16A4, IFNB1, IL22, HEY2, PAGE4, OLFML3, MTM1, KRT76, CACNA1B

Decreased expression (50):
GDF15, PARP2, TIMP1, S100A8, HSPA8, DNAJA3, OXA1L, METTL17, APEX1, PRMT5, GMPR2, DNAJA1, ATF5, SUPT16H, FSCN1, ENC1, OCRL, CCDC85B, STXBP2, PSMB5, DLK1, CCNB1IP1, CD320, SCYL3, NRGN,
PLPP2, EMILIN1, EIF3CL, IQGAP1, SLC43A1, LGALS9C, TMEM184B, GASK1B, DAD1, DBNDD2, ADORA2B, BGN, ENO2, IGBP1, MMP11, SARS1, STOML2, SH2B3, PLPP6, CENPB, MYDGF, POLR1E, CLTA, SLC16A3, MRC1
